Organism: Homo sapiens
Source: Harmonizome dataset Tahoe Therapeutics Tahoe 100M Perturbation Atlas
Set type: drug perturbation
Association: gene-drug perturbation associations by differential expression of gene following drug perturbation
Measurement: gene expression by RNA-seq

Increased expression (100):
- RPL4 (ribosomal protein L4)
- LMO7 (LIM domain 7)
- CD55 (CD55 molecule (Cromer blood group))
- KLF5 (KLF transcription factor 5)
- PTPRB (protein tyrosine phosphatase receptor type B)
- SLCO1B3-SLCO1B7 (SLCO1B3-SLCO1B7 readthrough)
- LGR5 (leucine rich repeat containing G protein-coupled receptor 5)
- DSPP (dentin sialophosphoprotein)
- AHNAK (AHNAK nucleoprotein)
- INTS6 (integrator complex subunit 6)
- EXT1 (exostosin glycosyltransferase 1)
- UBC (ubiquitin C)
- SP100 (SP100 nuclear body protein)
- ITGA2 (integrin subunit alpha 2)
- PARP14 (poly(ADP-ribose) polymerase family member 14)
- ZSWIM6 (zinc finger SWIM-type containing 6)
- GOLGB1 (golgin B1)
- PDE4D (phosphodiesterase 4D)
- MYO1E (myosin IE)
- CATSPERB (catsper channel auxiliary subunit beta)
- NPM1 (nucleophosmin 1)
- HSPA8 (heat shock protein family A (Hsp70) member 8)
- LPP (LIM domain containing preferred translocation partner in lipoma)
- CANX (calnexin)
- LOC105378220
- SQSTM1 (sequestosome 1)
- BACE2 (beta-secretase 2)
- TAS2R14 (taste 2 receptor member 14)
- HDLBP (high density lipoprotein binding protein)
- XAF1 (XIAP associated factor 1)
- EEF1A1 (eukaryotic translation elongation factor 1 alpha 1)
- PDLIM5 (PDZ and LIM domain 5)
- SPON1 (spondin 1)
- EXOC4 (exocyst complex component 4)
- ZC3HAV1 (zinc finger CCCH-type containing, antiviral 1)
- CCSER1 (coiled-coil serine rich protein 1)
- DNAJA1 (DnaJ heat shock protein family (Hsp40) member A1)
- EIF4G2 (eukaryotic translation initiation factor 4 gamma 2)
- AEBP2 (AE binding protein 2)
- LRRC23 (leucine rich repeat containing 23)
- DYNC1H1 (dynein cytoplasmic 1 heavy chain 1)
- SERINC5 (serine incorporator 5)
- EGFR (epidermal growth factor receptor)
- ST13 (ST13 Hsp70 interacting protein)
- DSG2 (desmoglein 2)
- CTNNA1 (catenin alpha 1)
- LARP1B (La ribonucleoprotein 1B)
- POF1B (POF1B actin binding protein)
- SMAD3 (SMAD family member 3)
- SPTAN1 (spectrin alpha, non-erythrocytic 1)
- CADPS2 (calcium dependent secretion activator 2)
- GOLGA3 (golgin A3)
- LAMB3 (laminin subunit beta 3)
- CEMIP (cell migration inducing hyaluronidase 1)
- MTAP (methylthioadenosine phosphorylase)
- MPRIP (myosin phosphatase Rho interacting protein)
- SLC5A3 (solute carrier family 5 member 3)
- AGAP1 (ArfGAP with GTPase domain, ankyrin repeat and PH domain 1)
- ANKLE2 (ankyrin repeat and LEM domain containing 2)
- RPL14 (ribosomal protein L14)
- PPP1R15A (protein phosphatase 1 regulatory subunit 15A)
- TMED3 (transmembrane p24 trafficking protein 3)
- GALNT5 (polypeptide N-acetylgalactosaminyltransferase 5)
- CUX1 (cut like homeobox 1)
- MYO5B (myosin VB)
- ABTB2 (ankyrin repeat and BTB domain containing 2)
- ASPH (aspartate beta-hydroxylase)
- DMGDH (dimethylglycine dehydrogenase)
- OSBPL8 (oxysterol binding protein like 8)
- SLCO1B3 (solute carrier organic anion transporter family member 1B3)
- LGALS12 (galectin 12)
- RPS18 (ribosomal protein S18)
- RPL6 (ribosomal protein L6)
- NCOA7 (nuclear receptor coactivator 7)
- FNIP1 (folliculin interacting protein 1)
- HSPH1 (heat shock protein family H (Hsp110) member 1)
- VCP (valosin containing protein)
- OGDH (oxoglutarate dehydrogenase)
- PDIA4 (protein disulfide isomerase family A member 4)
- PITPNC1 (phosphatidylinositol transfer protein cytoplasmic 1)
- RSL1D1 (ribosomal L1 domain containing 1)
- OAS3 (2'-5'-oligoadenylate synthetase 3)
- SAMD4A (sterile alpha motif domain containing 4A)
- IGF1R (insulin like growth factor 1 receptor)
- FBXL17 (F-box and leucine rich repeat protein 17)
- OSBPL10 (oxysterol binding protein like 10)
- PIK3R3 (phosphoinositide-3-kinase regulatory subunit 3)
- NABP1 (nucleic acid binding protein 1)
- BRIP1 (BRCA1 interacting DNA helicase 1)
- LARGE1 (LARGE xylosyl- and glucuronyltransferase 1)
- H1-0 (H1.0 linker histone)
- F2RL1 (F2R like trypsin receptor 1)
- NAB1 (NGFI-A binding protein 1)
- DMXL1 (Dmx like 1)
- BZW1 (basic leucine zipper and W2 domains 1)
- EIF4A2 (eukaryotic translation initiation factor 4A2)
- TRAPPC9 (trafficking protein particle complex subunit 9)
- DDX3X (DEAD-box helicase 3 X-linked)
- CFAP44 (cilia and flagella associated protein 44)
- RBBP6 (RB binding protein 6, ubiquitin ligase)

Decreased expression (100):
PABPC1, TMSB10, GPRC5A, RPLP1, GAPDH, RPS6, RPL35A, PTMA, RPS19, EPS8, RPL23, RPLP0, RPLP2, CALB1, RPL34, PKM, HSPD1, PCBP2, RPS14, RPS23, EEF2, ITGA6, RPS13, GOLGA4, RPL11,
RPL31, RPL17-C18orf32, RPS8, ACTG1, EGR1, RPS25, CLDN4, RPL27A, TXNRD1, RPL36, RPS16, RPL9, RPS21, RBPJ, RPL12, RNF145, PLAC8, PHLDA1, RPS17, S100A10, NUCKS1, RPL28, HNRNPA1, UBE2H, LRRFIP1,
HSPA9, GDF15, POTEF, HMGA1, RPS11, PTPN12, RPS27, RPL8, PDIA3, RPL5, ITGB4, RPS5, HLA-B, RPS29, RPS20, RPL19, S100A6, ACTN4, EZR, RPL35, SETD5, PTBP3, RBM39, RPL32, RAP1B,
RPS3, EIF1, TPT1, UBA6, F3, PFN1, KTN1, TOP2A, PRRC2C, CBX3, PPARG, MDM2, RPL37, RPL18, C6orf132, RPL21, AKAP9, MT2A, ELF3, HSP90AB1, SMC4, RPL36A, MATR3, PERP, GARS1

Gene set: Belumosudil (mesylate)_LoVo
Belumosudil (mesylate) perturbation in LoVo cell line (Tahoe Therapeutics)
